Organism: Homo sapiens
Source: Enrichr library Proteomics Drug Atlas 2023
Set type: proteins whose abundance changes after treatment with a compound
Resource: https://www.nature.com/articles/s41587-022-01539-0

Up-regulated or higher (145):
- ABHD2 (abhydrolase domain containing 2, acylglycerol lipase)
- ADARB1 (adenosine deaminase RNA specific B1)
- ADCY10 (adenylate cyclase 10)
- ADIRF (adipogenesis regulatory factor)
- AKAP12 (A-kinase anchoring protein 12)
- ANK3 (ankyrin 3)
- ARHGEF39 (Rho guanine nucleotide exchange factor 39)
- ARL13B (ARF like GTPase 13B)
- ARL14EPL (ARF like GTPase 14 effector protein like)
- ARL4A (ARF like GTPase 4A)
- ATP5PF (ATP synthase peripheral stalk subunit F6)
- ATP6V1F (ATPase H+ transporting V1 subunit F)
- B2M (beta-2-microglobulin)
- BAG3 (BAG cochaperone 3)
- BANF1 (barrier to autointegration nuclear assembly factor 1)
- BID (BH3 interacting domain death agonist)
- BLOC1S1 (biogenesis of lysosomal organelles complex 1 subunit 1)
- BTG3 (BTG anti-proliferation factor 3)
- CALU (calumenin)
- CAPZB (capping actin protein of muscle Z-line subunit beta)
- CCDC57 (coiled-coil domain containing 57)
- CDCA3 (cell division cycle associated 3)
- CFL1 (cofilin 1)
- CKS2 (CDC28 protein kinase regulatory subunit 2)
- CLDN3 (claudin 3)
- CMC2 (C-X9-C motif containing 2)
- CNEP1R1 (CTD nuclear envelope phosphatase 1 regulatory subunit 1)
- CNST (consortin, connexin sorting protein)
- COL14A1 (collagen type XIV alpha 1 chain)
- CORO2A (coronin 2A)
- COX5A (cytochrome c oxidase subunit 5A)
- CUX2 (cut like homeobox 2)
- DBI (diazepam binding inhibitor, acyl-CoA binding protein)
- DDN (dendrin)
- DNAJC6 (DnaJ heat shock protein family (Hsp40) member C6)
- DPY30 (dpy-30 histone methyltransferase complex regulatory subunit)
- EGR1 (early growth response 1)
- EIF4EBP2 (eukaryotic translation initiation factor 4E binding protein 2)
- ERH (ERH mRNA splicing and mitosis factor)
- FAM171B (family with sequence similarity 171 member B)
- FANCE (FA complementation group E)
- FHIT (fragile histidine triad diadenosine triphosphatase)
- FN1 (fibronectin 1)
- FXN (frataxin)
- GATA2 (GATA binding protein 2)
- GATD1 (glutamine amidotransferase class 1 domain containing 1)
- GLI4 (GLI family zinc finger 4)
- GLRX (glutaredoxin)
- GON7 (GON7 subunit of KEOPS complex)
- GPS2 (G protein pathway suppressor 2)
- HBA1 (hemoglobin subunit alpha 1)
- HMGCL (3-hydroxy-3-methylglutaryl-CoA lyase)
- HOXA10 (homeobox A10)
- HSBP1 (heat shock factor binding protein 1)
- ITGA7 (integrin subunit alpha 7)
- JAG1 (jagged canonical Notch ligand 1)
- JPT1 (Jupiter microtubule associated homolog 1)
- KMT2B (lysine methyltransferase 2B)
- KSR2 (kinase suppressor of ras 2)
- LAPTM4A (lysosomal protein transmembrane 4 alpha)
- LMNB2 (lamin B2)
- LONP2 (lon peptidase 2, peroxisomal)
- LYPLA2 (lysophospholipase 2)
- MBP (myelin basic protein)
- MCTP2 (multiple C2 and transmembrane domain containing 2)
- MED10 (mediator complex subunit 10)
- METTL6 (methyltransferase 6, tRNA N3-cytidine)
- MGLL (monoglyceride lipase)
- MTPN (myotrophin)
- MXRA7 (matrix remodeling associated 7)
- MYCBP (MYC binding protein)
- MZT2A (mitotic spindle organizing protein 2A)
- NAT9 (N-acetyltransferase 9)
- NOTCH3 (notch receptor 3)
- NPHP3 (nephrocystin 3)
- NRP1 (neuropilin 1)
- NUCB2 (nucleobindin 2)
- PANK3 (pantothenate kinase 3)
- PARD6A (par-6 family cell polarity regulator alpha)
- PARPBP (PARP1 binding protein)
- PER1 (period circadian regulator 1)
- PFDN1 (prefoldin subunit 1)
- PFDN5 (prefoldin subunit 5)
- PFDN6 (prefoldin subunit 6)
- PIF1 (PIF1 5'-to-3' DNA helicase)
- PIP5K1C (phosphatidylinositol-4-phosphate 5-kinase type 1 gamma)
- PLEKHA4 (pleckstrin homology domain containing A4)
- POLR2J (RNA polymerase II subunit J)
- POLR2M (RNA polymerase II subunit M)
- POMP (proteasome maturation protein)
- PPP1R15A (protein phosphatase 1 regulatory subunit 15A)
- PRKD3 (protein kinase D3)
- PTPN3 (protein tyrosine phosphatase non-receptor type 3)
- PTRHD1 (peptidyl-tRNA hydrolase domain containing 1)
- RAB8B (RAB8B, member RAS oncogene family)
- RPL22 (ribosomal protein L22)
- RPL31 (ribosomal protein L31)
- RPS23 (ribosomal protein S23)
- RPS7 (ribosomal protein S7)
- RTRAF (RNA transcription, translation and transport factor)
- S100A14 (S100 calcium binding protein A14)
- S100A6 (S100 calcium binding protein A6)
- SEC11C (SEC11 homolog C, signal peptidase complex subunit)
- SGK3 (serum/glucocorticoid regulated kinase family member 3)
- SIGIRR (single Ig and TIR domain containing)
- SLC45A1 (solute carrier family 45 member 1)
- SLF1 (SMC5/6 complex localization factor 1)
- SPTBN4 (spectrin beta, non-erythrocytic 4)
- SSNA1 (SS nuclear autoantigen 1)
- STMN2 (stathmin 2)
- SYTL3 (synaptotagmin like 3)
- TEN1 (TEN1 subunit of CST complex)
- TIMM8A (translocase of inner mitochondrial membrane 8A)
- TIMM8B (translocase of inner mitochondrial membrane 8 homolog B)
- TIMM9 (translocase of inner mitochondrial membrane 9)
- TMBIM6 (transmembrane BAX inhibitor motif containing 6)
- TMEM200A (transmembrane protein 200A)
- TMSB10 (thymosin beta 10)
- TNFRSF10D (TNF receptor superfamily member 10d)
- TNFRSF12A (TNF receptor superfamily member 12A)
- TOMM5 (translocase of outer mitochondrial membrane 5)
- TPM4 (tropomyosin 4)
- TRIM15 (tripartite motif containing 15)
- TRIM62 (tripartite motif containing 62)
- TTLL4 (tubulin tyrosine ligase like 4)
- TULP4 (TUB like protein 4)
- UBE2C (ubiquitin conjugating enzyme E2 C)
- UBE2G2 (ubiquitin conjugating enzyme E2 G2)
- UBL7 (ubiquitin like 7)
- UBR7 (ubiquitin protein ligase E3 component n-recognin 7)
- UNC5B (unc-5 netrin receptor B)
- USP31 (ubiquitin specific peptidase 31)
- VSNL1 (visinin like 1)
- XRCC2 (X-ray repair cross complementing 2)
- XTBD1 (XRN2 binding domain containing 1)
- YDJC (YdjC chitooligosaccharide deacetylase homolog)
- ZDHHC12 (zDHHC palmitoyltransferase 12)
- ZNF12 (zinc finger protein 12)
- ZNF3 (zinc finger protein 3)
- ZNF395 (zinc finger protein 395)
- ZNF503 (zinc finger protein 503)
- ZNF566 (zinc finger protein 566)
- ZNF646 (zinc finger protein 646)
- ZSCAN25 (zinc finger and SCAN domain containing 25)
- ZSCAN32 (zinc finger and SCAN domain containing 32)

Down-regulated or lower (146):
ABCD1 ABLIM3 ABTB2 ACSF2 ACSL6 ALDOA ANAPC11 ANK2 ANKRD39 ASF1B ATP8B1 AXIN2 BCAM BCOR BCORL1 BDNF BICRAL BPTF BRWD3 C2CD3 CACNA2D2 CASKIN1 CCDC150 CCDC90B CEP104
CERS2 CES2 CLSTN1 CLSTN3 CLTCL1 COA5 COMMD5 COQ7 CREG1 CXXC5 DAPK2 DDT DMAC2L DNAL4 DONSON ELL3 ENOX1 ENTR1 ERBB3 ERCC6L2 ERVMER34-1 FAM241A FAT2 FBXO33 FBXW7
FGFR1 FGFR1OP2 FLNA GABPB2 GORASP1 GPRASP2 GRAMD4 HLA-B HLA-F HRH1 HTD2 ICOSLG IFITM3 ITGB8 LINS1 LNX2 LUC7L2 MAP2K5 MBNL2 METTL22 MID1IP1 MR1 MTHFR NECTIN3 NIPSNAP3A
NUDT7 PALB2 PAQR7 PARP16 PARP3 PCLO PCMTD1 PDE7A PIGH PIGX PIM1 PLIN2 PLK4 PLOD2 PNPLA2 POC1B PRDM2 PXYLP1 QPCTL QTMAN RAB24 RARG RASSF3 RBL2 RBM15B
RNF145 RNF4 S100A2 SEMA3A SEMA4F SGSH SHPRH SLC16A10 SLC1A3 SLC22A5 SLC25A39 SLC2A3 SLC30A3 SLC38A12 SLC39A3 SMIM19 SPATA31D1 SPATA7 SPPL2A ST6GALNAC4 STOML1 SUCLG2 SYT17 SYTL2 TECPR1
TFPI TIMM29 TLE1 TMEM120A TMEM63A TNK2 TSC22D4 TVP23C TXNDC15 USP22 VWA5B2 WDFY2 WWC2 XDH YIF1A ZC3H14 ZC3H6 ZNF276 ZNF410 ZNF532 ZSWIM9

Set: Ospemifene
